Organism: Homo sapiens
Source: Harmonizome dataset LINCS L1000 CMAP Chemical Perturbation Consensus Signatures
Set type: small molecule perturbation
Association: gene-small molecule associations by differential expression of gene following small molecule perturbation
Measurement: gene expression by L1000 assay

Increased expression (156):
PCYOX1L, CCNA1, BLCAP, AAMDC, HSD17B4, TCAF1, IDH1, IK, EIF4EBP2, TMOD1, WFS1, PRPH, MARK4, SLC9A6, OSR2, RIMS3, SLC46A3, TKTL1, INTS8, TLE4, PRRC1, HSDL2, VPS26A, PPP1CC, NARF,
UBE2L6, OSBP, ARL4D, UNC5C, LGR4, TOR1B, ULK1, FDFT1, PLPPR4, RAB5B, TNNI3, NSG1, SEPTIN6, PPP2R2B, TUBB4A, RYR2, FOXO4, WDR47, KPNA2, GSTA4, MEG3, ASS1, CDKN1C, KLHL24, TXNIP,
MKRN1, RHOT1, NSF, HACD2, CYTH1, EIF4A3, BMPR2, HOXC6, RALGPS1, PLA2G15, ATG2A, TDO2, LMAN2, RAI2, CTH, MACO1, BTF3P11, LIN7B, ZNF223, FAM53C, ATRN, CALCOCO1, MPPED2, ARHGAP28, TMEM35A,
LIN37, ST6GALNAC5, WASL, CDC23, STK3, KIFAP3, HBP1, GCH1, GNPTAB, RAP1GAP, TBPL1, RECK, HECTD3, SMARCD2, SPARC, PLA2G2A, L1CAM, DCN, TPST1, ATP10D, ATP6V1A, ASTE1, RABAC1, SARAF, CPNE3,
RALA, NRDC, HERC5, ATP5IF1, SPON1, PTPN1, SCPEP1, HDAC1, AVIL, RORA, KCND2, MAN1A1, ATP6AP2, CAND2, SLC31A1, GOLGA2P5, SYBU, ABCA8, GNAL, ACOX1, ICMT, THRA, GNAI2, CTR9, PGRMC1,
HSPB3, SERPING1, SLC25A23, SMPD1, BAHD1, COX6C, ASRGL1, CDC42EP4, PPFIA3, PRR5L, ADAR, ATP6V0E1, TNXB, MUC13, ASAP3, GMPR, GRIK2, RUNDC3A, RAD9A, SP4, CDIPT, DPYSL4, NTRK1, NLGN4X, ATG2B,
LCP1, CNNM4, SPOCK2, SLC1A1, IL15, SERPINA5

Decreased expression (217):
MYC, FOSL1, SFN, PUM3, NLE1, CYREN, WDR43, FHL2, TGFA, TSR1, NOC3L, GCFC2, ENTR1, KRT37, PUS1, TRAF1, ELK3, POLR3D, NOP16, TWNK, EPHA2, NOP14, SMYD5, EEF2KMT, NOL6,
NFKB1, MTPAP, BYSL, SPATS2L, MRGBP, BHLHE40, URB1, POLR3E, DKK1, MCTP1, PPRC1, KRT33B, DUSP13B, TMEM185B, HMGA2, PNO1, SPRY2, ADORA2B, GRWD1, TNFRSF12A, TTC27, KCNJ9, IER3, METTL1, C6orf15,
RBFA, RIPOR1, EWSR1, EMP3, NOP2, FHL3, AGR2, ZNF239, PUS7, PHLDA1, INPP1, WDR74, PDE4C, DDX31, SMAGP, TRIP13, CYP24A1, ATIC, MSRA, FSTL4, PTPN12, NAT10, SLC27A2, PDLIM4, CCDC170,
FEZ2, SLC35F2, DPH2, SMAD3, LTBR, IL5RA, FJX1, FAM86B1, RHOD, ZNF202, RRS1, UTP25, WDR12, TLCD3A, POLR1E, MYBBP1A, GPR3, MAK16, FXN, NUBP1, SPHK1, TMEM268, COA7, PHC2, TRAF3,
RSL1D1, URB2, GPR52, DVL1, SPPL2B, PFAS, SLC14A2, DDX21, APBA1, ADGRA3, MTNR1B, VARS1, MICALL1, GUF1, CCN2, DNAAF8, DCHS2, RCC1L, GPRC5A, AMD1, ZNHIT6, TOE1, ZNF512B, KRT6B, GNL3,
ABCC6, DDX19A, CFAP74, CBFB, KRT5, KRT38, THOC6, DIPK2B, SNORA21, LIF, MTG1, SLC25A37, BATF, MLST8, TRIM44, SLC25A15, DGUOK, ARF6, GPR12, CLCF1, SYDE1, PCDHB1, ZNF593, STRA6, NFKBIE,
DDX47, LINC01565, ARAP3, KIFC3, PRKAR1B, HYI, PHACTR2, RAB11FIP3, RGS12, WDR3, ADCY3, VEGFA, UGGT2, SDC4, SPRR3, UBA5, SMYD2, ASB9, PLAU, HOMER3, TIMCC, WDR77, RRP15, PSMD7, UCK2,
RRP7A, MRTO4, NPM3, NPTX1, UTP20, MSANTD2, EXOSC2, NIP7, PTRH2, SINHCAF, KCTD15, SLCO4A1, GTF3C2, THUMPD2, SLC41A3, SNRPE, MRPS30, CHAD, IFNGR2, DAZAP1, ACOX2, CRYBB3, TRPM6, NFE2L3, TRIOBP,
FXYD6, COX10, ENTPD1, LHX3, BASP1, CHMP3, TTLL4, HDAC11, OR52A1, GPN2, RNF208, CST8, STAMBP, MET, PPAN, MELTF, NDUFAF4

Set: BRD-K83715372
